BRD-A19500257_geldanamycin_MDAMB231_24_h_0.37_um
Homo sapiens, Harmonizome dataset LINCS L1000 CMAP Signatures of Differentially Expressed Genes for Small Molecules

Set type: small molecule perturbation
Association: gene-small molecule associations by differential expression of gene following small molecule perturbation
Measurement: gene expression by L1000 assay

Increased expression (101):
1060P11.3, ADA, AFF1, AQP3, ASS1, ATF5, AURKA, BRD8, C1orf115, C1QB, CBLB, CCNB1, CCNG2, CFB, CKS2, COL3A1, CRYAB, CRYZ, CTSH, CXCL13, CXCL5, DAPK1, DCN, DDIT4, DHCR24,
DHDDS, DLG5, DNAJB1, DVL3, EFEMP2, EFHD1, EGFL6, EIF4B, ENPP2, EPAS1, FADS1, FAM117A, FDFT1, FLRT3, FXR1, GAS1, GATA3, GJA1, GLUL, GOLGB1, GPC1, GPM6B, HACD3, HMGCR, HMGCS1,
HSPA1A, HSPA8, HSPB1, HSPD1, HSPH1, IDI1, IGFBP3, INSR, KDELR3, KIF14, KIF20A, KLHDC10, KLHL24, KRT19, LAMP3, LIMCH1, LSS, MAGED1, MAGED2, MPPED2, MSMO1, MXD4, MYH10, MYL9, NEBL,
NMU, NSDHL, NUCB2, NXN, OBSL1, OLFML3, P4HA2, PPBP, PPP1R16B, RCN1, SECISBP2L, SELENOP, SF3B1, SIK1, SLC39A6, SQLE, ST3GAL5, TARP, TCF7L2, TGFBR3, TRPS1, TSPAN13, TWIST1, WFS1, YIPF5,
ZNF91

Decreased expression (123):
ADRB2, AMIGO2, AREG, ATF3, AXL, BRCA1, CCND1, CCNE2, CD44, CD58, CDC45, CDCP1, CEACAM5, CEP170, COMP, CPA3, DDB2, DHFR, DKK1, DLX2, DNMBP, DST, DTL, DUSP4, DUSP5,
DUSP6, EIF5A, ELK3, ELOVL6, ENO1, EPHA2, EPHB2, EREG, ETV1, F2RL1, F3, FABP5, FOSL1, FUT8, G0S2, GATM, GEM, GGH, GINS2, GSAP, HAT1, HMGA1, HPCAL1, ICMT, ID1,
IER3, IMPA2, ITGA6, JAG1, JUN, KLF10, KLF4, LGALS3, LIF, LOXL1, MALL, MAP1B, MARCKS, MCL1, MCM2, MCM3, MCM4, MCM5, MCM6, MCM7, MET, MMP1, MTMR11, MTSS1, MYBL1,
MYBL2, NEDD4, NT5E, NTRK2, PAQR4, PCNA, PCOLCE2, PCSK1, PHLDA1, PHLDA2, PLAC8, PLAT, PLAU, PLAUR, PNP, PODXL, POLE2, PRIM1, PRKCA, PTHLH, PTPRZ1, RNF128, RPIA, RRM2, RRS1,
RXYLT1, S100P, SERPINE1, SERPINE2, SERTAD2, SFRP4, SH2B3, SLC16A3, SLC20A1, SNAI2, SORL1, SOX9, SPP1, SPRY2, STX1A, STX3, TFF3, TIPARP, TKTL1, TM4SF1, TNFRSF12A, TYMS, WWTR1
